Organism: Homo sapiens
Source: Harmonizome dataset Tahoe Therapeutics Tahoe 100M Perturbation Atlas
Set type: drug perturbation
Association: gene-drug perturbation associations by differential expression of gene following drug perturbation
Measurement: gene expression by RNA-seq

Increased expression (100):
HSPD1 PABPC1 VIM CDH10 TMSB10 HDAC9 PHIP ZNF292 ZEB2 TSC22D2 HSP90AA1 PFN1 GNAS UACA RPS6 EIF1 NUCKS1 COL11A1 HSP90B1 PEG10 COL5A2 TENM3 PGK1 RPS16 PGAP1
ATP5F1B HSP90AB1 RPS8 CDH6 RPL35A ITGAV FNDC3B RERE SEMA3A RPL23 PDE4D LDHA KMT2E GAPDH PCDH9 CDC73 RPL7 RBMS3 PRTG ZC3H15 PDIA3 SLC38A2 MKLN1 MTF2 YES1
BAZ2A SCAF11 ENAH SETD5 ROBO1 PUM1 ADGRL3 MPG RASAL2 TRA2A ATP5F1E RPL31 KMT2C UBR5 RPL5 ADAM9 RPS13 RPL37 IMMP2L SRP54 PPP1R12A HNRNPU SF3B1 SOX2 ERBB4
FST APLP2 RPLP0 PA2G4 SORBS2 MED13L DDIT4 USP3 TCEA1 MDK DSTN RPS21 ALDH1A1 SEMA3E MEMO1 WSB1 CLTC CADM2 LDHB OLA1 WDR43 VMP1 PLPP1 FGFR1OP2 RDX

Decreased expression (100):
HSPA5, HMGB1, COL3A1, TPT1, PTMA, RAB31, NUSAP1, RSL1D1, FSCN1, DEPDC1, CALM2, HIP1, PCLO, DIAPH3, EGFR, CENPE, MKI67, LOC102724023, CAVIN1, SRP72, AHNAK, BAZ2B, ASPM, HIF1A, EXOC6B,
ERO1A, NPAS3, ACACA, GAS2L3, DHRSX, FBXO9, PARD3B, DEK, MACF1, MYL12A, R3HDM1, GPATCH8, ZNF609, IARS1, BIRC5, NECTIN2, STK4, ZNF106, NFATC3, KDM4B, PKIG, CCDC18, ACBD6, RNF149, CENPF,
GOLGA3, AAK1, BRCA1, UBTF, SMAD3, COL6A3, IFIH1, ZC3H12B, FBXO17, NF1, KIAA1328, KHSRP, H1-0, TRIM56, ROCK2, HSPH1, MICAL3, PDIA4, SLC25A37, FOXP1, RBBP6, SLC7A5, NFIA, TCF12, PSMD8,
SLC30A8, AGO3, PSMC1, ERC2, BRIX1, GALNT11, CS, CLIC4, STX8, SIPA1L3, RNF169, TET1, RPL38, RPL14, TMEM263, YWHAZ, PSMC3, PNRC1, PSIP1, VTI1A, BABAM2, TYW1, TANC1, UBR3, NOL7

Gene list: Simotinib_NCI-H661
Simotinib perturbation in NCI-H661 cell line (Tahoe Therapeutics)
